Gene list: CPC003 HA1E 24H-finasteride-10.0
Species: Homo sapiens
Database: Enrichr library LINCS L1000 Chem Pert
Set type: genes differentially expressed after treatment with a drug or compound
Resource: https://clue.io/

Up-regulated or higher (87):
ABHD6, ACD, AOX1, BTBD8, CCDC30, CEP76, CPD, CXCL2, CYP2E1, DNMT1, FOXM1, GSAP, H2BC8, HUNK, HUS1, IGFALS, IGHMBP2, IL15, IL6ST, IMPG1, IREB2, ITCH, ITGA2B, ITGB1BP1, ITGB4,
ITGB5, KCNS1, KDM4A, LAMC3, LILRA2, LMO4, LY75, MAB21L1, MAP4, MAP7, MOG, MPP3, NFE2L1, NPBWR2, NPRL3, NRIP3, OCEL1, P2RY13, PAX4, PCBD1, PDE4DIP, PDGFRL, PGGT1B, PIP, PIP4K2A,
PKLR, PLCE1, PMP22, PPIA, PRPF18, PTMA, RPAIN, SFRP1, SIGLEC8, SMPD1, SNX11, SOS2, SPICE1, TAFAZZIN, TAPBPL, TAX1BP1, TBX10, TCP11L1, TDRD3, TJAP1, TPSB2, TXNRD1, UBR7, WASHC3, WSB1,
XPNPEP1, YME1L1, ZNF783, ZNF787, ZNF79, ZNF821, ZNHIT2, ZNHIT3, ZNHIT6, ZSCAN12, ZYX, ZZEF1

Down-regulated or lower (27):
BCR, KDELR2, CCDC40, NTRK2, DYRK1B, BBX, GGA1, AP1M2, BRD4, CEP135, CRHR1, GPR135, ATXN1, DSG2, CCL5, ARID1A, ATG3, COL10A1, CBFA2T2, CACNB1, ATF4, EHMT1, BMP15, PPIG, CNOT6,
ADGRE5, CCDC33
